Organism: Homo sapiens
Source: Harmonizome dataset LINCS L1000 CMAP Signatures of Differentially Expressed Genes for Small Molecules
Set type: small molecule perturbation
Association: gene-small molecule associations by differential expression of gene following small molecule perturbation
Measurement: gene expression by L1000 assay

Increased expression (17):
- CA1 (carbonic anhydrase 1)
- CA2 (carbonic anhydrase 2)
- CD52 (CD52 molecule)
- CXCL13 (C-X-C motif chemokine ligand 13)
- CXCR4 (C-X-C motif chemokine receptor 4)
- DDIT4 (DNA damage inducible transcript 4)
- FAM13A (family with sequence similarity 13 member A)
- FCGBP (Fc gamma binding protein)
- HILPDA (hypoxia inducible lipid droplet associated)
- HMOX1 (heme oxygenase 1)
- KIAA0753 (KIAA0753)
- MDK (midkine)
- RAB31 (RAB31, member RAS oncogene family)
- RGS1 (regulator of G protein signaling 1)
- SLC2A5 (solute carrier family 2 member 5)
- TBC1D31 (TBC1 domain family member 31)
- VEGFA (vascular endothelial growth factor A)

Decreased expression (26):
FABP5, DICER1, ACAT1, SH3BP5, TUBB3, TUBB4B, SPTAN1, 1060P11.3, CALM1, GADD45B, KLF6, NFKBIA, ATP1B1, BEX1, NRIP1, MAP4K4, CDC42, GGH, DEFB1, HSPB8, MICALL1, SRSF6, ZBTB18, FOSB, TUBB2A,
SPINK1

Set: BRD-K93754473_-666_HA1E_6.0_h_28.39_um
